Set: Dioxybenzone
Species: Homo sapiens
Database: Enrichr library LINCS L1000 Chem Pert Consensus Sigs
Set type: genes differentially expressed after treatment with a drug or compound
Resource: https://maayanlab.cloud/sigcom-lincs/#/Download

Up-regulated or higher (248):
ABLIM1, ACSL5, ACTG2, ADAM19, ADAMDEC1, ADD3, ADM, ALOX5AP, APOBEC3B, AQP3, ARHGAP45, ARHGEF3, ASRGL1, ATAD2, ATG3, ATP6V1B1, BGN, BPHL, C4BPA, CA12, CADM1, CALD1, CASP2, CCNB2, CD14,
CD200, CDC25A, CDC42EP3, CDH2, CEACAM1, CEACAM5, CEMIP, CEP68, CFTR, CHMP4A, CHMP5, CITED2, CLDND1, CLEC11A, CLEC2B, CLIC5, CLU, CNN3, CNOT4, CNR1, COL3A1, COL5A1, COL5A2, CORO1A, CP,
CRCT1, CRISP3, CRK, CST1, CSTA, CX3CR1, DCN, DEFA5, DEFB1, DENND2D, DEPP1, DEPTOR, DKK1, DMD, DNAJA1, E2F8, EIF2S3, EIF3H, ELANE, EMP1, EMX2, EPHA3, EPS8, ESR1, EYA2,
F2R, FABP1, FABP5, FASTKD5, FRMD4B, GASK1B, GATA6, GATM, GIMAP6, GJA1, GLTP, GMFG, GPM6A, GYPC, HBB, HBD, HEPH, HILPDA, HOPX, HOXB7, HOXD1, HS3ST3A1, HSPA2, HSPA8, IDO1,
IFI44L, IFI6, IFIT1, IGFBP2, IGHMBP2, IGLL1, INSM1, ISG20L2, ITGA4, ITPRID2, KANK1, KLK10, KLK11, KLK6, KLK8, LAMP3, LAMP5, LCN2, LCP2, LEF1, LGALS3, LHFPL6, LMO2, LRRFIP1, LUM,
LY6D, LYPD1, MAOB, MARCKS, MED6, MID1, MKI67, MRPS30, MSX1, MTUS1, MUC16, MYH11, MYLK, NAT1, NAV3, NCALD, NDP, NDUFA8, NECTIN3, NHERF1, NID1, NPM1, NREP, NRN1, NT5E,
OAS2, OAS3, ORC1, PAEP, PALMD, PCLAF, PDGFRA, PDLIM3, PIEZO1, PLK1, PLPPR1, PODXL, PRKCQ, PRRX1, PRTN3, PTCH1, PTGDS, PTP4A3, RAB11FIP2, RAI14, RAMP1, RBM3, RELN, RGCC, RMND1,
RNASE2, RNASE3, RNASET2, RPF1, RPS17, RPS5, RSL1D1, RSL24D1, RTP4, RUBCNL, S100A14, S100A7, S100A8, S100A9, SCGB1D2, SCGB2A1, SELENOW, SEMA3A, SERPINA3, SERPINA5, SERPINA6, SERPINB1, SERPINB2, SESN1, SET,
SHCBP1, SHROOM2, SLC1A3, SLC2A3, SLC2A5, SMYD2, SNAP25, SORL1, SOX4, SPARCL1, SPINK1, SPON1, SPRED2, SPRR3, SPRY1, SPRY2, ST18, ST3GAL1, STAR, SUV39H1, TBL1XR1, TBXA2R, TEAD4, TEK, TENT5A,
TFPI, TLR4, TNFSF10, TRH, TRIM32, TSC22D1, TSPAN12, TSPAN7, TTR, TUBB2A, TUBGCP4, TXN, TXNL4B, UBE2J1, UGT2B15, UGT2B17, UQCRC2, VPS28, WT1, YWHAE, ZKSCAN1, ZNF281, ZYX

Down-regulated or lower (245):
TRAPPC3, MTCL1, MSMO1, KRT18, ALDH2, GAS1, RRBP1, CUX2, LGALS1, TMEM208, NOL3, SLIT2, SPART, TMT1A, PYGB, ANXA3, PDE8B, SERPINB5, F5, GTF2H4, HSD11B1, ANPEP, HERPUD1, BICC1, CDCA4,
NKX2-1, NEBL, AKR1B1, GRB14, SMARCA1, ARG2, AKR1C1, FBXO11, AIMP1, CRISPLD2, CCND2, PNKP, AKR1C2, FADS1, CDKN1B, KLHDC2, SNX6, S100P, CAMK1, CHRDL1, ISL1, ZNF331, CD40, AOX1, FKBP1B,
POR, ALDH3A1, G0S2, ZNF226, LITAF, CTSC, CTSB, ADCY2, MUC5AC, HGSNAT, CPA3, CSGALNACT1, YME1L1, EIF2AK3, MAP1LC3B, DUSP3, GSTT1, IL6, ACP5, FBN2, PNPLA6, PHKA1, EGR1, MAP9, STAT4,
BIRC3, CYP1B1, PHACTR2, COL11A1, TTC39A, UBE2E3, SORD, ANXA6, PPARG, ARMCX3, CDS1, CIAPIN1, RBP4, PRPF40A, TCTN1, MSMB, LZTFL1, ATF3, PLOD2, ESYT1, CLTC, CDKN1A, GSTM3, IGF2BP3, MAGED2,
TOM1L1, SC5D, MAP4K4, FBXL2, BST2, GPX2, CTSH, CARMIL1, LSM5, PBX3, FECH, PBX1, CCNB1, IDH1, WASHC4, MBOAT2, RARRES2, SLC2A10, KATNB1, CYP4B1, CBFB, CLEC7A, LMO3, COMP, MT1X,
SPOCK1, CCN1, PDE4A, SCUBE2, NCKAP1L, EREG, SIDT2, PTGER3, STXBP2, BACE2, ARMCX1, TNFRSF10B, SEC14L2, ID1, FAM131A, SELENOP, LOXL2, NFKBIA, GM2A, TFF1, DHRS2, CD36, PDGFRL, VEGFA, RTN3,
CSF2RB, TNFSF13, PRKCZ, DPT, CTSZ, SDCBP, CCDC69, KRT19, CD9, DDIT4, VAT1, BID, CCK, NPC2, SLC19A2, SCG5, ARMCX2, GABARAPL1, EPCAM, PALLD, SPINT2, AHNAK2, PIK3R1, GALNT11, RNF167,
OPN3, HLA-DQA1, TPK1, PLAU, ABAT, CXCL2, COL4A3, TGFA, PCP4, MMP12, SHMT2, LAMB3, ETFB, SERPING1, PSCA, NELL2, TCN1, DLK1, ANXA10, PHYH, PLVAP, OSBPL1A, FSTL1, GPX3, SLC6A14,
KRT7, ALCAM, CREB5, CYP26B1, TNIP1, PXDN, STAT6, WDR19, TIPARP, AZGP1, CRABP1, SLC7A11, ENPP1, FARP1, SEC31A, CRY1, NUDT9, PLXNC1, TRMT11, KRT8, ME1, TM7SF2, G6PD, ADGRG6, INTS3,
FADS2, CCL18, BTG2, CXCL8, MCOLN1, SEPHS1, MAPK13, RABAC1, UCHL1, ABCC3, TSPYL5, GOT2, CAPG, PNMA8A, FOXE1, HSPA13, CCNO, PNMA2, CLGN, INTS6
